CPC012 VCAP 6H-vorinostat-10.0
Homo sapiens, Enrichr library LINCS L1000 Chem Pert

Set type: genes differentially expressed after treatment with a drug or compound
Resource: https://clue.io/

Up-regulated or higher (73):
- ABCC8 (ATP binding cassette subfamily C member 8)
- ACADL (acyl-CoA dehydrogenase long chain)
- ACKR4 (atypical chemokine receptor 4)
- ADH5 (alcohol dehydrogenase 5 (class III), chi polypeptide)
- AHCYL2 (adenosylhomocysteinase like 2)
- ALAS1 (5'-aminolevulinate synthase 1)
- ANGPTL2 (angiopoietin like 2)
- ANKRA2 (ankyrin repeat family A member 2)
- APMAP (adipocyte plasma membrane associated protein)
- APOE (apolipoprotein E)
- APOOL (apolipoprotein O like)
- ARL4C (ARF like GTPase 4C)
- ASAP3 (ArfGAP with SH3 domain, ankyrin repeat and PH domain 3)
- ASH1L (ASH1 like histone lysine methyltransferase)
- ATAD2 (ATPase family AAA domain containing 2)
- AURKA (aurora kinase A)
- BEST2 (bestrophin 2)
- BICC1 (BicC family RNA binding protein 1)
- BMP15 (bone morphogenetic protein 15)
- C10orf95 (chromosome 10 open reading frame 95)
- C11orf71 (chromosome 11 open reading frame 71)
- C1QA (complement C1q A chain)
- C1QB (complement C1q B chain)
- CA12 (carbonic anhydrase 12)
- CACNG4 (calcium voltage-gated channel auxiliary subunit gamma 4)
- CACNG5 (calcium voltage-gated channel auxiliary subunit gamma 5)
- CADM4 (cell adhesion molecule 4)
- CALU (calumenin)
- CASKIN2 (CASK interacting protein 2)
- CCDC144A (coiled-coil domain containing 144A)
- CCDC59 (coiled-coil domain containing 59)
- CCR9 (C-C motif chemokine receptor 9)
- CCT8 (chaperonin containing TCP1 subunit 8)
- CDC14B (cell division cycle 14B)
- CENPC (centromere protein C)
- CEP72 (centrosomal protein 72)
- CEP85 (centrosomal protein 85)
- CHMP6 (charged multivesicular body protein 6)
- COL11A2 (collagen type XI alpha 2 chain)
- CORO1A (coronin 1A)
- DDX52 (DExD-box helicase 52)
- DICER1 (dicer 1, ribonuclease III)
- DMTN (dematin actin binding protein)
- DNASE1L3 (deoxyribonuclease 1L3)
- EML3 (EMAP like 3)
- ENPP1 (ectonucleotide pyrophosphatase/phosphodiesterase 1)
- EPB41L1 (erythrocyte membrane protein band 4.1 like 1)
- EPS8L1 (EPS8 signaling adaptor L1)
- FOXC2 (forkhead box C2)
- GADD45A (growth arrest and DNA damage inducible alpha)
- GHR (growth hormone receptor)
- GLI2 (GLI family zinc finger 2)
- GNAI3 (G protein subunit alpha i3)
- GOLGA1 (golgin A1)
- HLA-DRA (major histocompatibility complex, class II, DR alpha)
- HSPH1 (heat shock protein family H (Hsp110) member 1)
- IGHM (immunoglobulin heavy constant mu)
- LAMB4 (laminin subunit beta 4)
- MAP3K4 (mitogen-activated protein kinase kinase kinase 4)
- NFIB (nuclear factor I B)
- NOTCH1 (notch receptor 1)
- NPM1 (nucleophosmin 1)
- PLS1 (plastin 1)
- PRCP (prolylcarboxypeptidase)
- PRKCQ (protein kinase C theta)
- RIPOR1 (RHO family interacting cell polarization regulator 1)
- RPS6KA1 (ribosomal protein S6 kinase A1)
- STK10 (serine/threonine kinase 10)
- TMEM230 (transmembrane protein 230)
- TMT1A (thiol methyltransferase 1A)
- ZFAND5 (zinc finger AN1-type containing 5)
- ZNF451 (zinc finger protein 451)
- ZNF586 (zinc finger protein 586)

Down-regulated or lower (64):
- SESN1 (sestrin 1)
- P2RY13 (purinergic receptor P2Y13)
- MOG (myelin oligodendrocyte glycoprotein)
- PAFAH1B1 (platelet activating factor acetylhydrolase 1b regulatory subunit 1)
- ELK4 (ETS transcription factor ELK4)
- TRAPPC6A (trafficking protein particle complex subunit 6A)
- PDE4DIP (phosphodiesterase 4D interacting protein)
- BAZ2A (bromodomain adjacent to zinc finger domain 2A)
- MYL9 (myosin light chain 9)
- KCNJ12 (potassium inwardly rectifying channel subfamily J member 12)
- CYP2A7P1 (cytochrome P450 family 2 subfamily A member 7 pseudogene 1)
- ATP2A3 (ATPase sarcoplasmic/endoplasmic reticulum Ca2+ transporting 3)
- ASGR1 (asialoglycoprotein receptor 1)
- LINC01565 (long independently transcribed non-coding RNA 1565)
- DFFA (DNA fragmentation factor subunit alpha)
- ALX3 (ALX homeobox 3)
- SMNDC1 (survival motor neuron domain containing 1)
- GUF1 (GTP binding elongation factor GUF1)
- CCDC15 (coiled-coil domain containing 15)
- FHL1 (four and a half LIM domains 1)
- SHB (SH2 domain containing adaptor protein B)
- CROCC (ciliary rootlet coiled-coil, rootletin)
- DMAC2L (distal membrane arm assembly component 2 like)
- IPPK (inositol-pentakisphosphate 2-kinase)
- HUS1 (HUS1 checkpoint clamp component)
- TUBB6 (tubulin beta 6 class V)
- ARID4B (AT-rich interaction domain 4B)
- SPTAN1 (spectrin alpha, non-erythrocytic 1)
- KLF9 (KLF transcription factor 9)
- CASP3 (caspase 3)
- AOX1 (aldehyde oxidase 1)
- CYP1A1 (cytochrome P450 family 1 subfamily A member 1)
- CLCNKB (chloride voltage-gated channel Kb)
- ACSL5 (acyl-CoA synthetase long chain family member 5)
- KNG1 (kininogen 1)
- KCNJ14 (potassium inwardly rectifying channel subfamily J member 14)
- ACSBG1 (acyl-CoA synthetase bubblegum family member 1)
- GPR161 (G protein-coupled receptor 161)
- BRD3OS (BRD3 opposite strand)
- TOX4 (TOX high mobility group box family member 4)
- CNDP2 (carnosine dipeptidase 2)
- NUP210 (nucleoporin 210)
- ARHGAP25 (Rho GTPase activating protein 25)
- MTCL1 (microtubule crosslinking factor 1)
- PPFIBP2 (PPFIB scaffold protein 2)
- AURKA (aurora kinase A)
- RECK (reversion inducing cysteine rich protein with kazal motifs)
- ARL3 (ARF like GTPase 3)
- KLHL27 (kelch like family member 27)
- DENND3 (DENN domain containing 3)
- C2CD2 (C2 calcium dependent domain containing 2)
- DSP (desmoplakin)
- METRN (meteorin, glial cell differentiation regulator)
- HILPDA (hypoxia inducible lipid droplet associated)
- ACTR5 (actin related protein 5)
- EIF3G (eukaryotic translation initiation factor 3 subunit G)
- LYRM1 (LYR motif containing 1)
- AASDHPPT (aminoadipate-semialdehyde dehydrogenase-phosphopantetheinyl transferase)
- RFX5 (regulatory factor X5)
- CLCA1 (chloride channel accessory 1)
- DAXX (death domain associated protein)
- KARS1 (lysyl-tRNA synthetase 1)
- BBIP1 (BBSome interacting protein 1)
- HRH3 (histamine receptor H3)
